Compound: butyl hydroxybenzoate
Species: Homo sapiens
Database: DSigDB
Evidence: expression signature from Connectivity Map microarrays

Up in HL60 cells (1):
DNAJB9

Down in MCF7 cells (2):
CYP1A1, CYP1B1

Up in MCF7 cells (5):
- EGR3 (early growth response 3)
- ATF3 (activating transcription factor 3)
- MAFF (MAF bZIP transcription factor F)
- DNAJB9 (DnaJ heat shock protein family (Hsp40) member B9)
- EGR1 (early growth response 1)

Down in PC3 cells (29):
- COPA (coat protein complex I subunit alpha)
- THBS1 (thrombospondin 1)
- IL33R (interleukin 33 receptor)
- UBA6 (ubiquitin like modifier activating enzyme 6)
- MET (MET proto-oncogene, receptor tyrosine kinase)
- XPO7 (exportin 7)
- LAMP1 (lysosome associated membrane protein 1)
- NXT2 (nuclear transport factor 2 like export factor 2)
- PEG10 (paternally expressed 10)
- SCAMP1 (secretory carrier membrane protein 1)
- CYP1B1 (cytochrome P450 family 1 subfamily B member 1)
- MED13L (mediator complex subunit 13L)
- NSD2 (nuclear receptor binding SET domain protein 2)
- PLAU (plasminogen activator, urokinase)
- NADK (NAD kinase)
- MAT2A (methionine adenosyltransferase 2A)
- OGDH (oxoglutarate dehydrogenase)
- TRAFD1 (TRAF-type zinc finger domain containing 1)
- TRRAP (transformation/transcription domain associated protein)
- MFN2 (mitofusin 2)
- SPAG9 (sperm associated antigen 9)
- RANGAP1 (Ran GTPase activating protein 1)
- MCM4 (minichromosome maintenance complex component 4)
- MEX3D (mex-3 RNA binding family member D)
- NOTCH2 (notch receptor 2)
- ANAPC5 (anaphase promoting complex subunit 5)
- GPD2 (glycerol-3-phosphate dehydrogenase 2)
- BICD2 (BICD cargo adaptor 2)
- CCNE2 (cyclin E2)
